Gene set: LJP007 A375 24H-GSK-1059615-0.04
Species: Homo sapiens
Database: Enrichr library LINCS L1000 Chem Pert
Set type: genes differentially expressed after treatment with a drug or compound
Resource: https://clue.io/

Up-regulated or higher (54):
- CYP1B1 (cytochrome P450 family 1 subfamily B member 1)
- CRELD2 (CRELD disulfide isomerase 2)
- HLA-B (major histocompatibility complex, class I, B)
- FHL1 (four and a half LIM domains 1)
- FBLN1 (fibulin 1)
- SYNE3 (spectrin repeat containing nuclear envelope family member 3)
- SMYD3 (SET and MYND domain containing 3)
- CCN2 (cellular communication network factor 2)
- BMP4 (bone morphogenetic protein 4)
- ZKSCAN1 (zinc finger with KRAB and SCAN domains 1)
- SLC27A2 (solute carrier family 27 member 2)
- MYBPC1 (myosin binding protein C1)
- PPL (periplakin)
- MMP2 (matrix metallopeptidase 2)
- LOC100272216
- RFC5 (replication factor C subunit 5)
- SYNM (synemin)
- NEB (nebulin)
- HOOK2 (hook microtubule tethering protein 2)
- PDGFRL (platelet derived growth factor receptor like)
- HEBP2 (heme binding protein 2)
- TPM2 (tropomyosin 2)
- ANK2 (ankyrin 2)
- GPX3 (glutathione peroxidase 3)
- CDKN1B (cyclin dependent kinase inhibitor 1B)
- TIMP3 (TIMP metallopeptidase inhibitor 3)
- CFD (complement factor D)
- UBR7 (ubiquitin protein ligase E3 component n-recognin 7)
- PEG10 (paternally expressed 10)
- EMP1 (epithelial membrane protein 1)
- ALDOA (aldolase, fructose-bisphosphate A)
- CPE (carboxypeptidase E)
- CES2 (carboxylesterase 2)
- GRN (granulin precursor)
- ACTA2 (actin alpha 2, smooth muscle)
- PTP4A3 (protein tyrosine phosphatase 4A3)
- ITM2C (integral membrane protein 2C)
- PRAF2 (PRA1 domain family member 2)
- ME2 (malic enzyme 2)
- CXCL14 (C-X-C motif chemokine ligand 14)
- VCAN (versican)
- RBKS (ribokinase)
- IGFBP6 (insulin like growth factor binding protein 6)
- CRYBG1 (crystallin beta-gamma domain containing 1)
- HACD1 (3-hydroxyacyl-CoA dehydratase 1)
- PDE4B (phosphodiesterase 4B)
- ABCC6 (ATP binding cassette subfamily C member 6)
- TM7SF2 (transmembrane 7 superfamily member 2)
- GOLM1 (golgi membrane protein 1)
- THBS2 (thrombospondin 2)
- TCF4 (transcription factor 4)
- AZGP1 (alpha-2-glycoprotein 1, zinc-binding)
- NIPSNAP1 (nipsnap homolog 1)
- MN1 (MN1 proto-oncogene, transcriptional regulator)

Down-regulated or lower (38):
- IL1R2 (interleukin 1 receptor type 2)
- CTSZ (cathepsin Z)
- HSD11B2 (hydroxysteroid 11-beta dehydrogenase 2)
- HSPA1A (heat shock protein family A (Hsp70) member 1A)
- RGS2 (regulator of G protein signaling 2)
- CLEC7A (C-type lectin domain containing 7A)
- GPM6B (glycoprotein M6B)
- SERPINA1 (serpin family A member 1)
- ENO1 (enolase 1)
- IGFBP1 (insulin like growth factor binding protein 1)
- C1QB (complement C1q B chain)
- TCF21 (transcription factor 21)
- HMOX1 (heme oxygenase 1)
- FCN1 (ficolin 1)
- PLK2 (polo like kinase 2)
- SLC39A8 (solute carrier family 39 member 8)
- TAGLN2 (transgelin 2)
- EPHA3 (EPH receptor A3)
- FXYD6 (FXYD domain containing ion transport regulator 6)
- ROBO1 (roundabout guidance receptor 1)
- TYRP1 (tyrosinase related protein 1)
- BIRC2 (baculoviral IAP repeat containing 2)
- CDA (cytidine deaminase)
- MPPED2 (metallophosphoesterase domain containing 2)
- C7 (complement C7)
- C1QA (complement C1q A chain)
- PCDH9 (protocadherin 9)
- SNAI2 (snail family transcriptional repressor 2)
- MRPS2 (mitochondrial ribosomal protein S2)
- MUC4 (mucin 4, cell surface associated)
- PLBD1 (phospholipase B domain containing 1)
- ODC1 (ornithine decarboxylase 1)
- S100A12 (S100 calcium binding protein A12)
- LEF1 (lymphoid enhancer binding factor 1)
- BCHE (butyrylcholinesterase)
- VDAC1 (voltage dependent anion channel 1)
- PTGDS (prostaglandin D2 synthase)
- ABCG2 (ATP binding cassette subfamily G member 2 (JR blood group))
